CHGA
Homo sapiens, CM4AI KOLF21J CRISPRi Gene Perturbation Atlas, Harmonizome

Up-regulated genes (205):
ACOT4, ACY3, ADAMTSL2, AJAP1, AKR7A3, ALB, ALOX15, ALS2, AMER2, AMER3, ANGPTL8, APOBEC3A, APOF, AQP1, ASB12, BDKRB1, BGLAP, BHMT, BMP5, BTG4, C1orf146, C22orf31, C7orf57, C8orf48, C9orf50,
CALHM2, CALML5, CARD18, CCDC116, CCDC9B, CCIN, CD24, CD33, CD68, CD80, CDC20B, CDC7, CENPX, CFAP206, CHRNA10, CHRNA6, CHRNG, CHST5, CLEC18C, CLEC19A, CNFN, COX11, COX7B2, CPNE9, CSRP3,
CSTA, CYP4A22, DNAH3, DNAJB13, DPY19L2, DSG1, EDAR, ESAM, ETV3L, F2R, FAM209B, FASTKD5, FER1L6, FGD2, FKBPL, FOXD4L5, FOXP3, FRYL, FZD1, GARIN4, GNB5, GOLGA7B, GPC5, GPR52, H2BC1,
H4C12, HAO2, HIC1, HLCS, HOPX, HTR6, HUS1B, IFNK, IL17REL, IP6K2, IQSEC2, ITGAX, ITGB2, JAML, KAT14, KCNE1, KCNK4, KIAA1549, KIF12, KLRD1, KRTCAP3, LENEP, LHFPL6, LOC124906892, LRRC61,
LRRC71, LTB4R2, LVRN, LYZ, LZTS2, MB, MDFIC2, MEA1, MEGF10-DT, MFHAS1, MICB, MMS22L, MRPL38, MRTFA, MT3, MYL10, MYL4, MYLK2, MYO1A, MYOM3, NACC2, NCKAP1L, NHERF4, NLRP1, NOXO1,
NPAP1, NPEPPS, NR2E1, NXPE4, OPN1LW, OR2J3, OR56B1, OSR1, PATE2, PAX5, PCDHB1, PCDHGA3, PCDHGA4, PDE7B, PGR, PHACTR3, PIGR, PLEKHG7, PRB1, PRSS41, PTGFR, PYGO1, RAX, RESF1, RFWD3,
RGS14, RGS8, RHEX, RNASE6, RNF225, ROPN1L, RORC, RPSA2, RSPH10B, RXFP2, SAA4, SAG, SCRT2, SDSL, SERINC4, SFTPA2, SIGLEC1, SLC10A5, SLC22A24, SLC25A34, SLC34A3, SLC4A8, SLC6A20, SLC6A8, SLFN11,
SLX1A, SNX18, SORCS3, SPAAR, SPDEF, SQOR, SRRM2, TACSTD2, TAS2R5, TAS2R50, TBC1D28, TCEA1, TIPE2, TJAP1, TMEM86B, TNFSF10, TRIM38, TRPM5, TSPAN19, USP26, VN1R2, WFDC13, WNT8B, XCL1, ZNF180,
ZNF511, ZNF567, ZNF677, ZNF738, ZNHIT2
